Gene set: CPC006 HCC515 6H-b675700.cdx-0.04
Species: Homo sapiens
Database: Enrichr library LINCS L1000 Chem Pert
Set type: genes differentially expressed after treatment with a drug or compound
Resource: https://clue.io/

Up-regulated or higher (42):
IFNA2, CNTN1, HSP90B1, HMBS, NREP, MELK, PTMA, BSPRY, GNAS, FNBP1, ERLIN1, DVL1, SLC27A3, GUF1, EML3, FAM234B, HFE, PHGDH, AGO2, ASRGL1, MIS18A, ZNF586, NR0B2, HNF4G, SGSH,
DICER1, CDHR1, DSG2, LOX, DBH, IGHM, HSPH1, APOE, JPT2, ARID5B, C5, RITA1, PNLIPRP2, MAGEB2, ATP2A3, ADRA2C, PTK2B

Down-regulated or lower (47):
ACSBG1 ADAMTS7 AKR1C1 ANGEL2 ASAP3 BCLAF1 BEND5 BLNK CA4 CACNB1 CALHM2 CALU CCDC33 CCDC40 CCL18 CCT8L2 CCZ1 CD33 CD68 CDKN2D CHN2 CLBA1 CLN3 COL4A3 COPS8
COPZ1 CPSF7 CYLD CYTH1 DCP1A DPT DTNA DTNB ELAVL1 FRMPD4 HAVCR1 HDAC6 HLA-DMA IL1R1 LINC01565 NAV2 P2RY14 RFX5 SKIC2 VAMP1 ZNF821 ZNF83
